Set: Miconazole Embryonic stem cells 12 hrs GSE63804
Species: Mus musculus
Database: Enrichr library RNA-Seq Disease Gene and Drug Signatures from GEO
Study: GSE63804
Set type: genes differentially expressed between conditions of a GEO RNA-seq study
Resource: http://www.ncbi.nlm.nih.gov/geo/

Up-regulated or higher (494):
Eif3i, Snrpb, Mlc1, Gm12918, Prmt1, Sox8, Dbn1, Mycl, Fdps, Cltc, Epn2, Hnrnph1, Cd81, Eif1, Ube2i, Rps19, Eftud2, Lss, Ywhaz, Arf1, Serpine2, Mdh2, Huwe1, Qdpr, Gtf2i,
Cdc42se2, Smarca4, Dpysl3, Ap2m1, Eprs1, Snrnp70, Tkt, Hmgn2, Rps8, Ran, Ipo9, Rps6, Ccnl2, Sc5d, Fasn, Rpl37, Hmgb2, Eif4b, Plxnb1, Stard4, Rpl37a, Idi1, Gnas, Tuba1b, Dnmt1,
Cyc1, Actb, Eno1, Trim35, Ddx5, Supt5, Sf3b3, Sec24c, Rps21, Scd1, Ddit4, Ckb, Oaz1, Copa, Tmed9, Tmbim6, Birc6, Fus, Agrn, Ctdsp2, Gnb2, Tuba1a, Ddb1, Ctnnb1, Atp6v1a,
Brd2, Anapc2, Ctnnd1, Cox7c, Syt11, Pcyt2, Dhcr7, Psmb4, GM20390, Ehmt2, Bcan, Ogt, Snrnp200, Fat1, Slc35b2, Tecr, Tmsb4x, Surf4, Rps27a, Hnrnpa2b1, Cdk4, Lasp1, Zfp740, Ctbp1, Ganab,
Sar1a, Pebp1, Gm10175, Msn, Anp32e, Hsp90aa1, Wsb1, Hsd17b7, Ank2, Tmx2, Bltp2, Tcf25, Apc, mt-Co1, Ivns1abp, Tmpo, Tardbp, Msmo1, Abca3, Nlgn2, Wscd1, Eif5a, P4hb, Atp9a, Atp2a2,
Rps2-ps10, Prdx2, Tfrc, Hnrnpm, Ptms, Rrm2, Rps27a-ps3, Sqle, Ptpn11, Tspan7, Hspa5, Acly, Rps11, Add1, Dll3, Gm10359, Pcbp4, Gpr17, Atp1a1, Rab31, Hnrnpf, Insig1, Hspa9, Lmnb1, Nsdhl,
Mbd3, Mcm4, Scd2, Anapc1, Gna12, Ptprs, Oxct1, GM20388, Idh1, Chtop, Ssr3, Pfkl, Ywhag, Fam168b, Tsc2, Ctsd, Nisch, Hsd17b12, Vdac2, Olig1, Rpl3-ps1, Gm5641, Cand1, Ddx39b, Nomo1,
Ncapd2, Paics, U2af2, Slc38a2, Gpm6b, Atf6b, Klhdc3, Slc22a17, Dennd5a, Ldha, Tcf12, Atp6v0e2, Fscn1, G3bp1, Mpnd, Atp5mc3, Cnp, Vars1, Kif1a, Etv5, Acsl3, Kdm4a, Ubb, Eef1a1, Rps18,
Tns3, Tubb2a, Wdr6, Csnk1d, Cdc42, Pigt, Tm7sf2, Ptov1, Prpf8, Kpnb1, Gnb1, Slc39a7, Acap3, Ldlr, Btf3, Spon1, Slc25a1, Emc10, Cad, Nap1l4, Gm28437, Rpl28, Srsf3, Sae1, Lamc1,
Adcyap1r1, Rtn3, Rpl41, Nras, Rpl3, Mt3, Rpsa, H2az1, Rpl8, Rpl39, Snd1, Arl6ip1, Chchd2, Dynll2, Rpl27-ps3, Olig2, Puf60, Slc25a4, Hspa8, Mcm2, Rps17, Map4k4, Ddx3x, Fbl, Aldoc,
Acat2, Slc25a23, Pkm, Hnrnpl, Eif4g2, Akr1a1, Srrm2, Cyfip1, Cnot1, Mfsd2a, Phgdh, Ipo7, Son, Papss1, Ppp2r1a, Mapk8ip3, Rbx1, Rpl15, Canx, Ttyh3, Mtch1, Gm10275, Mvk, Lamtor1, Galnt10,
Tspan14, Eif3a, Pcna, Stmn1, Uhrf1, Sf3b1, Rpl10, Wbp2, Cs, Rpl10a-ps1, Dcaf7, Elovl5, Cyp51, Mcm5, Srebf2, Scamp5, Cd63, Ctsb, Eif3d, Acta2, Ddah2, Nsd2, Vdac1, Rpl14, Atp5f1b,
Rps5, Midn, Col11a1, Rpl31, Rpl35a, Mtss2, Dazap2, Cnbp, Aldoa, Eno1b, Vim, Pfn1, Tmem63b, Sh3bp4, Atp6-ps, Bag6, Ago1, Phb2, Aldh1l1, Herc2, Top2a, Ap2a2, Dgcr2, Gpc1, Rps7,
Sox10, Rpl22l1, Sgk1, Pcdhgc3, Flna, Glo1, Ssrp1, Mvd, Eif2s3x, Hcfc1, Ywhae, Lrch3, Pgd, Aars1, Aco1, Acss2, Slc25a3, Psma5, Ndufs2, Mybbp1a, Aamp, Rab11b, Rnd2, Dync1h1, Cbx5,
Rsrp1, Rad21, Rrm1, Gramd1a, Ilrun, Fam120a, Traf4, Trim28, Mcm7, Myh10, Rpl18a, Tspan12, Gm12671, Polr3k, Tspan3, Pgam1, Nedd4, Psmd3, Sptan1, Calu, Rpl34, Crmp1, Pgk1, Rbbp4, Acaca,
Rpn2, Atp6v0c, Lrig1, Rps3a2, Nucks1, Slc25a5, Ppia, Cox8a, Cox6a1, Rps28, Fdft1, Actr2, Usp22, Luc7l, Llgl1, Cyb5b, Gm28661, Polr2f, Actg1, Cct3, Atp5f1a, Ddr1, Cfl1, Arf3, Rpl13a,
Cct7, Serinc5, Tmem59, Rps12-ps3, Traf7, Ncan, Dhcr24, Dll1, Srsf7, Hsp90ab1, Dck, Plxnb2, Ddx23, Txn1, Hmgcr, Tubb2b, Rpl34-ps1, Glg1, Sdc3, Ipo5, Slc35a4, Srsf5, Tnpo2, Hdgf, Pank3,
Gm9625, Gdi1, Abcc5, Rcc2, Rpl18, Rps14, Ranbp3, Eef2, Gcn1, Psmd2, Chd4, Eif4g1, Ftl1, Tnk2, Notch3, Rpl9, Slc6a1, Hip1, Rps2, Elovl6, Adgrg1, Ddx17, Rangap1, Igfbp2, Usp19,
Pigq, Gpi1, Aplp2, Npc2, Cadm4, Ppp4r1, Ccnd2, Clcn6, Nlgn3, Sec61a1, Ptprz1, Fads2, Kif1b, Nell2, Vcp, Eif4h, Arhgdia, Eif4a1, Copg1, Fabp7, Mcm6, Cmtm4, Ubc, Dag1, Pcyox1, Rps13-ps1,
Metrn, Uba1, Rps3, Rack1, Thrap3, Jpt1, Scarb1, Psap, Tubb5, Sdha, Fads1, Aacs, Ppp1ca, Mest, Pik3r1, Dpysl2, Gm9843, Cct2

Down-regulated or lower (496):
Rbis, Rtraf, 4930453N24Rik, Abat, Abca1, Acadsb, Acat1, Adgrl3, Akap5, Akirin1, Akirin2, Akt3, Alcam, Aldh6a1, Ankrd11, Ankrd12, Anks1b, Ap1s2, Ap2s1, Ap3s1, Apoe, Appl1, Arfip1, Arl2bp, Arl3,
Arl4a, Arl6ip6, Arpc2, Asph, Asrgl1, Atp5if1, Atp5pb, Atp6v1d, Avl9, B2m, Basp1, BC002163, Bod1l, Brd7, C1ql1, Cab39, Cacybp, Cadm3, Calm2, Camk1, Capn5, Capn6, Caprin1, Cask, Ccdc88a,
Cd24a, Cdk13, Cep170, Chm, Chmp1b, Chmp2a, Chmp2b, Chn2, Cirsr, Clta, Cnn2, Cnot2, Commd3, Cox5a, Cox5b, Cox7a2l, Cox7b, Cpe, Cpeb2, Crebrf, Creg1, Csnk1a1, Cst3, Ctnna2, Cul3,
Cwc15, Cyp2j6, Nopchap1, Daam2, Dbi, Dclk1, Dcx, Ddah1, Ddhd1, Denr, Dnajb4, Dnajb6, Dnajc2, Dnajc7, Dnm3, Dpp8, Dst, Dstn, Dync1li2, Dync2li1, Dynll1, Dynlt1a, Dynlt1b, Dynlt1f, Edem3,
Ednrb, Eef1b2, Eef1g, Eid1, Eif1b, Eif2s1, Eif3h, Eif4a-ps4, Eif4e, Emc2, Enah, Enpp2, Enpp5, Ephb1, Ezr, Fam13c, Fermt2, Fgd4, Fhl1, Fkbp3, Fnta, Fubp1, Fut9, Fxr1, Gadd45gip1,
Galnt2, Gapdh, Gjc3, Glcci1, Glud1, Gm10052, Gm10123, Gm10171, Gm10177, Gm10221, Gm10443, GM11518, Uba52rt, Gm12338, Gm12693, Gm12895, Gm12896, Gm13092, Gm13237, Gm14288, Gm14303, Gm15427, Gm15446, Gm15459, Gm15500,
Gm15542, GM15662, Ndufa12-ps, Rpl35rt, Mtrnr2l7, Gm21092, Gm28438, Gm28635, Gm29216, Ndufb4c, Zbed6, Gm42669, Gm42927, Gm4294, Gm45038, Gm45140, Gm45234, Gm4724, Gm5537, Gm6311, Rps7-ps3, Gm6483, Gm6548, Ncoa4-ps, Gm6863,
Gm6969, Gm7536, Gm8186, Gm8355, Gm8730, Gm9762, Gm9794, Gng2, Gpbp1, Gpcpd1, Gpx8, Grb10, Gria2, Grip2, Gspt1, Gsta4, Gstm5, Gtf2f2, H3f3a, Hdac2, Hivep1, Hmgb1, Hmgn1, Hmgn3, Hnrnpab,
Hnrnpk, Hnrnpu, Hsdl2, Hsp90b1, Hspa4l, Id2, Ift57, Ift81, Igfbp5, Igsf11, Il17rd, Il1rap, Iqgap2, Itm2b, Jmjd1c, Khdrbs1, Kif2a, Kmt2e, Lats1, Lima1, Llph, Lnpep, Map2, Map4k5, Marcks,
Marcksl1, Mboat2, Mcl1, Mea1, Mfap1a, Mgst1, Mia2, Mmd2, Mrfap1, Mrpl15, Mrps9, mt-Atp6, mt-Atp8, mt-Co2, mt-Co3, mt-Cytb, mt-Nd1, mt-Nd2, mt-Nd3, mt-Nd4, mt-Nd4l, mt-Nd5, mt-Nd6, Mtus1, Mtx2,
Myl12a, Myl12b, Myl6, Nadk2, Nanp, Nbr1, Ncald, Nck1, Nckap5, Ndrg2, Ndufa10, Ndufb11, Ndufb7, Ndufv2, Nf2, Nifk, Nipsnap2, Nol7, Nono, Nova1, Npas3, Npm1, Nrarp, Nrcam, Nrep,
Nsa2, Nutf2-ps1, Ola1, Omg, Pabpc1, Pag1, Paip1, Pcbp2, Pcm1, Pcmtd2, Pcnp, Pdap1, Pdcd5, Pde9a, Pdia3, Pdpn, Pea15a, Pfdn1, Pfn2, Pgm2, Phf10, Phf14, Phip, Picalm, Pin4,
Pink1, Plekhb1, Plp1, Plxnc1, Pmpcb, Pnrc2, Pon2, Ppib, Ppic, Ppid, Ppp1r11, Ppp1r12a, Ppp2ca, Ppp2r2b, Ppp2r2d, Ppp2r5a, Ppp4r3a, Praf2, Prkca, Prkcq, Psip1, Psmb1, Ptbp2, Ptges3, Ptn,
Ptpra, Ptprd, Purb, Qki, Rab11a, Rab12, Rab2a, Rab4a, Rab5a, Rac1, Rad23b, Rala, Ralgps2, Ranbp1, Rap1a, Rars1, Rasa1, Rbm17, Rbm4b, Rcn2, Reep3, Rgcc, Rgma, Rnaset2b, Rnf145,
Rnf2, RP23-402O17, RP23-74O12, Rpl10-ps3, Rpl11, Rpl13, Rpl14-ps1, Rpl15-ps2, Rpl15-ps3, Rpl17, Rpl19, Rpl21, Rpl23, Rpl23a, Rpl28-ps1, Rpl29, Rpl31-ps8, Rpl36a-ps2, Rpl36a, Rpl37rt, Rpl4, Rpl5, Rpl6, Rpl7, Rpl7a, Rps12,
Rps15, Rps16, Rps20, Rps23-ps1, Rps24, Rps25, Rps26, Rps4x, Rps6-ps4, Rsbn1, Rsrc2, Rsu1, S100b, S1pr1, Sbf2, Scand1, Sccpdh, Scg3, Sec62, Sec63, Selenop, Sem1, Sema3d, Serbp1, Serf1,
Sf3b2, Sf3b6, Sh3bgrl, Sh3gl3, Sike1, Sirt2, Slc15a2, Slc30a5, Slc7a11, Slk, Smarca5, Snap29, Snrpb2, Snrpd1, Sod1, Sox2, Sox4, Spag9, Sparcl1, Spast, Srp54a, Srp9, Srpk2, Ss18, Ssbp2,
Stom, Suco, Sumo2, Swi5, Syf2, Taf10, Taf13, Taok3, Tceal8, Tceal9, Tcf4, Tfg, Thap2, Thra, Thumpd3, Timp3, Tjp2, Tle5, Tlk2, Tmem123, Tmem72, Tmsb10, Tnrc6b, Tomm70a, Tonsl,
Tpm1, Tpm4, Tpr, Tprkb, Tpt1, Ttyh1, Txndc12, Txndc16, U2af1, U2surp, Ube2d1, Ube2k, Ube2m, Ube2n-ps1, Ube2r2, Ube2s, Ube2v2, Ubxn4, Uqcrb, Uqcrh, Vapa, Vcan, Vit, Vps41, Vta1,
Vwa5a, Wac, Wdr1, Wdr26, Yeats4, Ypel3, Yy1, Zbtb1, Zbtb20, Zc3h14, Zcrb1, Zeb1, Zfp207, Zfp397, Zfp60, Zfp617, Zfr, Zkscan8, Zmiz1, Zfp422
